# Igf1R Raf1 G12V Samples GSE83083 5

Organism: Homo sapiens
Source: Enrichr library RNAseq Automatic GEO Signatures Human
Set type: genes differentially expressed between conditions of a GEO RNA-seq study

Up-regulated or higher (250):
CLIC1, SPRY3, INKA1, EVA1C, ZNF551, SIGMAR1, MEST, NUP35, ORC5, NIFK, MYDGF, UQCC4, FDFT1, SBSPON, DOK7, PCOLCE2, ZNF280C, CHAMP1, TSPAN3, TMEM192, CALML3, SLC35D4, FKBP7, KCTD14, LYAR,
RCL1, MRPL32, KTI12, MCFD2, LMNB2, SLC35B2, BFAR, SMIM12, ADIPOR2, DTL, GRAMD1B, SLC35F3, PGP, CCDC121, TCF4, TMEM237, SPCS1, ELOVL6, ALG2, POFUT1, CDC25A, LRAT, INO80C, GPR68, TCTN3,
GALNT1, CD320, NDC1, DNAAF2, CMTM6, KCNAB1, PTGES, TMX2, HS3ST3A1, ATP6V0B, PRR11, ZNF566, NETO2, FAM3C, NXT1, ZNF639, THY1, PTDSS1, SLC35B1, NET1, CEP83, MYH15, CLN6, BDKRB2, VKORC1L1,
NCR3LG1, TMEM169, AIG1, AFG3L2, PUS7, CCDC138, HASPIN, SLC35G1, TAF5L, FAM3C2P, TIMM21, RXYLT1, TMEM64, PRRG1, TMEM40, CAV1, ST3GAL4, AVL9, NAV1, CLPTM1L, GEMIN5, NOL10, NT5C3A, PEX3, SDHAF1,
TMED3, CHD7, DDIAS, CDC20, TBCE, ZNF652, WDR36, PHF19, SLC39A8, PER1, LXN, ST6GALNAC4, DNAJB12, SYNCRIP, PANK1, SDF2L1, CH507-9B2.5, MMP16, IGFL3, TMEM120B, LY6E, SLC35A2, PTRH2, SLK, GJB5,
LTBR, LAPTM4B, ACAT2, TMEM201, SSR3, POFUT4, MOB3B, RRM2, AURKA, E2F5, FRMPD1, CYB561, TMEM222, CSMD3, MBTPS2, RRP1, NIPA2, PUS1, SCML1, SLC16A9, SEC22C, SNAPC1, TAF1B, DHFR, EPHA3,
RAD51AP1, MREG, TMEM18, SLC25A32, BAD, NDFIP2, NDUFA9, EMC7, FASTKD2, MLEC, TGFBR2, KDELR2, TRIP13, FAM217B, PGD, GLT8D2, ZNF100, HYCC1, TMEM223, PNPT1, SFXN4, NAA35, PRDX4, TMEM248, EBPL,
TMEM97, PIGW, CNPY2, DBI, MAK16, TXNDC12, DHFR2, ARHGAP25, MTDH, RPP38, KLHL4, C11orf24, ZBTB24, ALG5, TMBIM4, SEH1L, PPAT, PGRMC1, SLC25A17, CD99, ZNF587B, MTAP, MVK, NCLN, PLP2,
MVD, PPARGC1B, SHROOM2, KCNQ5, LEPROTL1, WDR3, RELL1, SCO1, SULF1, ZDHHC14, POLR3H, SRPRB, AGPAT5, SLC35E3, GFM1, PCYT2, ARHGAP18, TFAP4, PET117, PTPRZ1, YIF1B, CSKMT, PUM3, ANXA6, TSKU,
COQ2, GPR180, ERG28, SLC35F6, CAMKK1, UBIAD1, POLR1C, MPZL1, ERVMER34-1, TBL2, BRI3BP, SRSF2, PER2, RBMXL1, NOL11, HTR7, ORMDL2, QRFPR, PEG10, HIF1A, CCNB1, PRMT8, LPAR1, TMEM109, FH

Down-regulated or lower (250):
ABTB2 ACTBL2 AGO4 AHR AMOTL2 ANKRA2 ANKRD1 APOL6 ARHGAP29 ARHGAP42 ARHGEF2 ARID5B ARL13B ASAP1 ATF3 ATG2A ATOSA BAG3 BAIAP2L1 BANP BCAS3 BCL6 BCORL1 BEND4 BEND7
BRD3 BSDC1 BTBD9 BTG3 C5AR1 CAP2 CBFA2T2 CCDC117 CCDC28A CCDC93 CCL2 CCN1 CCN2 CDK11B CDKN1A CEP250 CFB CGAS CHD3 CHMP7 CHORDC1 CITED2 CLASP1 CLIP3 CMIP
CNKSR1 COG4 CPEB1 CRBN CRYAB CSRNP2 CSRNP3 CYLD CYP27A1 DAB2 DDIT3 DEDD2 DENND4B DEPP1 DGKD DHRS3 DLC1 DNAJA1 DNAJA4 DNAJB1 DNAJB4 DNAJC6 DOCK3 DTX3 DUSP1
DUSP16 EEIG1 ENGASE ERBIN EZH1 FARP1 FBXO32 FBXW10 FBXW10B FERMT3 FGF2 FILIP1L FLNC FNBP1L FOXO4 FRY GAB2 GARRE1 GDF15 GLIS3 GRAMD2A GRB10 GRIPAP1 GRK2 HACE1
HBP1 HDGF HIVEP3 HMOX1 HSP90AA1 HSPA1A HSPA1B HSPA1L HSPA6 HSPA7 HSPH1 ICAM1 IER5 IFFO2 IFRD1 INPPL1 JAKMIP3 JMY JUN KANSL1 KATNIP KDM5A KDM6A KIF3C KLHL24
KLHL25 KRT80 LCN2 LIMCH1 LINC00933 LINC02210 LTF LZTFL1 MAFF MAFG MAPKAPK2 MARCKS MARF1 MATCAP2 MITF MLLT6 MTMR3 MTUS1 MVB12B MYO1D NAPSA NATD1 NAV2 NBR1 NCOA2
NEDD9 NFATC4 NOCT NUMA1 OLFM4 PARD3 PAWR PCDH9 PCMTD1 PDGFB PDPK1 PHF20 PHF21A PIAS1 PIGR PLCXD2 PLEKHM3 PLK2 PPARA PPM1H PPP1R12B PPP1R15A PROX1 PRR14 PSG9
PWWP3B RAD21 RB1CC1 RGL1 RHPN2 RRAD RUBCN RUSC2 SAA1 SAA2 SAP30L SEPSECS SH3BP4 SHROOM4 SLC34A2 SLIT2 SMARCA2 SMIM10L2A SNPH SOCS7 SOD2 SOS1 SOX9 SPATA18 SPIRE2
SQSTM1 SRRM3 STAT5A STX11 STXBP1 SUFU SWT1 SYNRG TBC1D22B TCF7L1 TCP11L1 TEAD3 TIAM2 TJP2 TLE1 TRAPPC2 TRIM2 TRIM23 TSC1 TTC31 TTC9 UBE3B ULK1 UNC13B VILL
VPS50 WBP2 WDR11 WDR26 WDR45 WFDC2 WHAMM WHRN WIPI2 XPC YTHDC1 ZBTB10 ZBTB21 ZER1 ZFAND2A ZFHX2 ZFP3 ZFP36L1 ZFYVE1 ZNF211 ZNF432 ZNF611 ZNF841 ZRANB1 ZXDC

Study: GSE83083
